Osimertinib (mesylate)_NCI-H596
Homo sapiens, Harmonizome dataset Tahoe Therapeutics Tahoe 100M Perturbation Atlas

Osimertinib (mesylate) perturbation in NCI-H596 cell line (Tahoe Therapeutics)

Set type: drug perturbation
Association: gene-drug perturbation associations by differential expression of gene following drug perturbation
Measurement: gene expression by RNA-seq

Increased expression (56):
HSP90B1, AKAP12, IGFBP3, HSP90AB1, CANX, TMSB10, HSPA5, FN1, NDRG1, PTMA, PGK1, TFG, RPL35A, CDH13, PPFIBP1, ZBTB20, GBE1, ITGA6, PRRC2C, RPS16, MT2A, RAB1A, GAPDH, SNX9, RPS6,
SRRM2, AFF4, MATR3, NFAT5, RPLP2, SMURF1, ANKRD11, JMJD1C, PCBP2, FTL, PDE4D, LAMB3, LRBA, RPS8, RAD51B, BIRC6, ZFAND3, ANKRD17, HSP90AA1, VIM, DSCAM, NAV2, PABPC1, CTNNB1, PRELID2,
WASF2, KHDRBS1, B2M, EZR, GMDS, FNDC3B

Decreased expression (35):
- CD55 (CD55 molecule (Cromer blood group))
- EXT1 (exostosin glycosyltransferase 1)
- VCL (vinculin)
- PDE10A (phosphodiesterase 10A)
- EFNA5 (ephrin A5)
- PSD3 (pleckstrin and Sec7 domain containing 3)
- MYCBP2 (MYC binding protein 2)
- HDLBP (high density lipoprotein binding protein)
- MAML2 (mastermind like transcriptional coactivator 2)
- LMO7 (LIM domain 7)
- TPT1 (tumor protein, translationally-controlled 1)
- IMMP2L (inner mitochondrial membrane peptidase subunit 2)
- ERO1A (endoplasmic reticulum oxidoreductase 1 alpha)
- AGAP1 (ArfGAP with GTPase domain, ankyrin repeat and PH domain 1)
- YWHAZ (tyrosine 3-monooxygenase/tryptophan 5-monooxygenase activation protein zeta)
- NKD1 (NKD inhibitor of Wnt signaling pathway 1)
- GOLGA4 (golgin A4)
- RPL26 (ribosomal protein L26)
- MACF1 (microtubule actin crosslinking factor 1)
- RBM25 (RNA binding motif protein 25)
- UBE2D3 (ubiquitin conjugating enzyme E2 D3)
- ROBO2 (roundabout guidance receptor 2)
- ZNF292 (zinc finger protein 292)
- ARHGEF12 (Rho guanine nucleotide exchange factor 12)
- CALM2 (calmodulin 2)
- STAG2 (STAG2 cohesin complex component)
- TRIO (trio Rho guanine nucleotide exchange factor)
- ASPH (aspartate beta-hydroxylase)
- ZCCHC7 (zinc finger CCHC-type containing 7)
- ROBO1 (roundabout guidance receptor 1)
- CARD16 (caspase recruitment domain family member 16)
- CDC42BPA (CDC42 binding protein kinase alpha)
- TCF7L2 (transcription factor 7 like 2)
- RPLP1 (ribosomal protein lateral stalk subunit P1)
- P4HB (prolyl 4-hydroxylase subunit beta)
